# Cloxacillin (sodium)_SW 900

Organism: Homo sapiens
Source: Harmonizome dataset Tahoe Therapeutics Tahoe 100M Perturbation Atlas
Set type: drug perturbation
Association: gene-drug perturbation associations by differential expression of gene following drug perturbation
Measurement: gene expression by RNA-seq

Cloxacillin (sodium) perturbation in SW 900 cell line (Tahoe Therapeutics)

Increased expression (100):
- ASPH (aspartate beta-hydroxylase)
- CDH11 (cadherin 11)
- HSPA5 (heat shock protein family A (Hsp70) member 5)
- FTH1 (ferritin heavy chain 1)
- TOP1 (DNA topoisomerase I)
- CRIM1 (cysteine rich transmembrane BMP regulator 1)
- NRIP1 (nuclear receptor interacting protein 1)
- EFNA5 (ephrin A5)
- NPAS2 (neuronal PAS domain protein 2)
- PALLD (palladin, cytoskeletal associated protein)
- CXCL8 (C-X-C motif chemokine ligand 8)
- INTS6 (integrator complex subunit 6)
- ZSWIM6 (zinc finger SWIM-type containing 6)
- WWTR1 (WW domain containing transcription regulator 1)
- SOD2 (superoxide dismutase 2)
- NTN4 (netrin 4)
- ERRFI1 (ERBB receptor feedback inhibitor 1)
- CD55 (CD55 molecule (Cromer blood group))
- LTBP1 (latent transforming growth factor beta binding protein 1)
- NHS (NHS actin remodeling regulator)
- TUFT1 (tuftelin 1)
- H1-0 (H1.0 linker histone)
- ATP2B1 (ATPase plasma membrane Ca2+ transporting 1)
- ANKRD28 (ankyrin repeat domain 28)
- PELO (pelota mRNA surveillance and ribosome rescue factor)
- ERO1A (endoplasmic reticulum oxidoreductase 1 alpha)
- HIVEP2 (HIVEP zinc finger 2)
- MAP3K4 (mitogen-activated protein kinase kinase kinase 4)
- ELL2 (elongation factor for RNA polymerase II 2)
- SPSB1 (splA/ryanodine receptor domain and SOCS box containing 1)
- PDLIM5 (PDZ and LIM domain 5)
- WNK1 (WNK lysine deficient protein kinase 1)
- RDH10 (retinol dehydrogenase 10)
- FERMT2 (FERM domain containing kindlin 2)
- RASAL2 (RAS protein activator like 2)
- HILPDA (hypoxia inducible lipid droplet associated)
- HOMER1 (homer scaffold protein 1)
- HMGA2 (high mobility group AT-hook 2)
- AEBP2 (AE binding protein 2)
- AGO2 (argonaute RISC catalytic component 2)
- MYH9 (myosin heavy chain 9)
- GPCPD1 (glycerophosphocholine phosphodiesterase 1)
- MAP4K3 (mitogen-activated protein kinase kinase kinase kinase 3)
- ATP2A2 (ATPase sarcoplasmic/endoplasmic reticulum Ca2+ transporting 2)
- ABLIM1 (actin binding LIM protein 1)
- AHNAK (AHNAK nucleoprotein)
- VCL (vinculin)
- TTC3 (tetratricopeptide repeat domain 3)
- SHB (SH2 domain containing adaptor protein B)
- ASAP1 (ArfGAP with SH3 domain, ankyrin repeat and PH domain 1)
- ATP2B4 (ATPase plasma membrane Ca2+ transporting 4)
- CPEB2 (cytoplasmic polyadenylation element binding protein 2)
- ZNRF1 (zinc and ring finger 1)
- IFRD1 (interferon related developmental regulator 1)
- ABL2 (ABL proto-oncogene 2, non-receptor tyrosine kinase)
- PITPNC1 (phosphatidylinositol transfer protein cytoplasmic 1)
- LIMCH1 (LIM and calponin homology domains 1)
- RBPMS (RNA binding protein, mRNA processing factor)
- PDIA4 (protein disulfide isomerase family A member 4)
- DSCAM (DS cell adhesion molecule)
- USP9X (ubiquitin specific peptidase 9 X-linked)
- EXT1 (exostosin glycosyltransferase 1)
- PPP1R13B (protein phosphatase 1 regulatory subunit 13B)
- EPHA4 (EPH receptor A4)
- MMAB (metabolism of cobalamin associated B)
- CHST11 (carbohydrate sulfotransferase 11)
- FLRT2 (fibronectin leucine rich transmembrane protein 2)
- PARP14 (poly(ADP-ribose) polymerase family member 14)
- FTO (FTO alpha-ketoglutarate dependent dioxygenase)
- BICC1 (BicC family RNA binding protein 1)
- ATF6 (activating transcription factor 6)
- SMAD3 (SMAD family member 3)
- RYK (receptor like tyrosine kinase)
- ASXL1 (ASXL transcriptional regulator 1)
- SGMS1 (sphingomyelin synthase 1)
- DYNC1H1 (dynein cytoplasmic 1 heavy chain 1)
- JAG1 (jagged canonical Notch ligand 1)
- TGFB2 (transforming growth factor beta 2)
- SLC7A2 (solute carrier family 7 member 2)
- SMOC1 (SPARC related modular calcium binding 1)
- HIPK2 (homeodomain interacting protein kinase 2)
- NABP1 (nucleic acid binding protein 1)
- NR4A1 (nuclear receptor subfamily 4 group A member 1)
- PTPRK (protein tyrosine phosphatase receptor type K)
- FNDC3A (fibronectin type III domain containing 3A)
- ASCC3 (activating signal cointegrator 1 complex subunit 3)
- LOX (lysyl oxidase)
- LEMD3 (LEM domain containing 3)
- RFFL (ring finger and FYVE like domain containing E3 ubiquitin protein ligase)
- RUNX1 (RUNX family transcription factor 1)
- PCF11 (PCF11 cleavage and polyadenylation factor subunit)
- PPP3R1 (protein phosphatase 3 regulatory subunit B, alpha)
- ANKRD36C (ankyrin repeat domain 36C)
- NXN (nucleoredoxin)
- WDR26 (WD repeat domain 26)
- RNASE12 (ribonuclease A family member 12 (inactive))
- RABGAP1 (RAB GTPase activating protein 1)
- SLC2A3 (solute carrier family 2 member 3)
- RAB27B (RAB27B, member RAS oncogene family)
- PPARG (peroxisome proliferator activated receptor gamma)

Decreased expression (100):
NRG1 CYP1B1 IFI27 PTMA TMSB10 S100A6 HLA-B VIM NAMPT MT2A CENPF B2M LOC102724023 STC2 P4HA1 FN1 TMSB4X TMEM165 FTL YWHAZ ZFP36L1 PTGS2 TPT1 FNDC3B PKM
SYT1 PRRC2C MRPS6 HMGA1 RTN4 RBPJ OSMR SOX4 GAPDH RPL9 NUCKS1 RPL37A SFTPA2 RPL35A ASPM TRIO RPL31 P4HB RPS6 SCD S100A9 ITGA2 LY6E HIF1A ARL6IP1
CTNNB1 TPI1 NAP1L1 ZC3HAV1 S100A10 PLIN2 EPS8 ARID4B LMNA ABCA1 MAML2 ACTG1 IFI6 MKI67 CALU RPS3 RPS25 ZMYND8 PABPC1 FNBP1 CTSD POTEF RPS21 KLHL5 ENO2
MATR3 EGR1 PLEKHA5 RPL37 CALM2 RPS12 ZBTB20 CHCHD2 ETV1 APP KTN1 ARPC2 TNS3 CDCP1 JMJD1C SERPINE2 FAF2 RPS24 WSB1 IFITM1 PTPN12 HSP90B1 ITGA1 IER3 ZKSCAN1
